# MORN1

Organism: Homo sapiens
Source: Harmonizome dataset LINCS L1000 CMAP CRISPR Knockout Consensus Signatures
Set type: gene perturbation
Association: gene-gene associations by differential expression of gene A following perturbation of gene B
Measurement: gene expression by L1000 assay

MORN repeat containing 1.  (NCBI Entrez Gene Database, 79906)

Increased expression (250):
PEG10, TRIB3, PHACTR2, SCG5, ANKRD10, WT1, H1-0, CGRRF1, TSPYL5, TIMM9, PEG3, SLC16A1, SLC7A11, PLCB1, PLAGL1, SERPINB2, IQGAP2, GOLM1, PDGFD, GLS, VGLL4, ADGRL2, SENP6, BMP2, CLGN,
AGT, ZNF91, HSPA2, GPR88, F13A1, ASPH, GATM, HSPA1A, ADIPOR2, CPE, GAB2, ITPR1, NOVA1, HSPA4L, TAB2, KLF9, CA2, MEIS2, SLC39A6, APOA1, NPTN, FGF9, SIRT3, RNF130, CLPX,
TPBG, EREG, SGCE, MARCHF7, NNT, STC2, TSPAN6, INPP5A, TMOD3, STX4, SMAD4, GBA1LP, SLC25A13, AHCYL1, PGC, HDGFL3, SC5D, SPINK1, DHRS2, ZCCHC14, MYO5C, RNPS1, BST2, FZD6, SDC2,
PPP2R5E, CCL4, HSPA9, MLF2, UGDH, UBE3B, MSX1, ADGRA3, ABL1, NOTCH2, CCN3, FAM110B, IFITM3, ARPP19, BRD4, CPM, ABAT, NAA15, FRY, NPY, MCTP1, TMEM135, BAG2, NECTIN2, GULP1,
RNASE1, NETO2, INPP4B, BCAT2, EXOC5, NECTIN3, LMNA, ALB, EPHX1, SLC19A2, MPPED2, SFRP1, CCL20, ABCB1, RARA, CDH2, NUPR1, TNFRSF1A, HIPK3, CADM1, GRB14, GOLGA8A, TRIO, TIPARP, HMOX1,
RYBP, PLAT, EMP3, EIF4G3, IFITM2, CD34, TNFRSF21, RRN3, PPP4R3A, CAB39, DNMBP, SPTAN1, CUX1, PENK, ITGA5, SEC24D, ZWILCH, BLTP3B, UBA6, MFAP5, TMEM267, APOB, PNMA1, HSPH1, IPO5,
CSNK1E, GFPT1, DSE, DUSP1, TGFB1, TMED5, CREB1, TYMS, LIF, KIF1B, ACSL4, PTPN12, NIT1, ATAD2, KDELR1, SLC39A14, ALDH1A2, DZIP1, NCAM1, NDP, MRPS30, EMX2, ARCN1, YES1, SLIT2,
SLC9D1, GLIPR1, SHOC2, FRS2, UBR5, KIF5B, TCERG1, IL1R2, P2RY14, RTN4, PTGER3, GASK1B, RAD51C, PON2, FCER2, SUPV3L1, CAPN7, KLF7, DEFB1, SOX11, HAT1, MED21, TARP, ARHGEF12, GPC3,
SCAF8, INHBE, LRRFIP1, TGIF1, LMAN1, MAPK1, SPRY1, ZNF768, IFI44L, ANKRD17, SLC25A24, ATP6V1C1, GABRA2, MN1, DENND4C, LAPTM4B, REG3A, FOXD1, RECQL, HP, ZNF22, KCTD5, TM9SF4, DCP1A, KIN,
LDOC1, NEDD4, CRABP2, FLVCR2, SOBP, SETD5, HPN, PCDH17, ANKRD12, CCDC92, SYPL1, RORA, VAPA, TCTA, LEPROT, SERPINB8, KTN1, JMJD6, DHRS7, PFN2, LGALS3BP, TUBA4A, NCOA1, BSG, ADAMTS3

Decreased expression (250):
S100A8, CXCL14, JCHAIN, HOPX, S100A9, BHLHE41, CEACAM6, CSTA, S100A7, SCGB2A2, NQO2, CEACAM5, KCNJ15, AQP3, FGFR3, LTF, BPHL, LY75, WFDC1, H2AC6, FXYD3, PSMB9, SERPINB5, ARHGDIB, RAI14,
NEBL, TRIM29, POU2AF1, MAL, KRT15, NTS, SPARC, NELL2, NNMT, GJA1, EPCAM, TUBB2A, SCGB1D2, IKBKE, HSD17B8, ADIRF, CDH1, ADD3, MME, LYZ, SLC25A46, NEDD9, TNFSF10, CCNB1, FABP7,
IL2RG, MZB1, MCUR1, CEMIP, ALDH5A1, KRT13, SERPINA1, BAMBI, SRGN, GBA3, CXCL9, TP63, LIMCH1, H1-2, LRP4, CD3D, LGALS13, NMRK1, CLC, CXADR, SDC1, DMBT1, BCL11A, MGP, LRRC15,
NFE2L3, LHFPL6, CALML3, GPRC5A, MAF, FRZB, LMO3, MMP12, HCLS1, KRT17, PAPSS2, ZNF395, CAV2, MXRA5, IL7R, RHOH, CYP26B1, MARCKS, RPP40, ACTA2, TFAP2C, NVL, RIN2, CD3E, ACOT13,
BGN, SERPINF1, CXCL13, ITM2A, IRF6, PLAAT4, BCL11B, THBS2, S100A12, ZNF185, TRIB2, CYBB, TACSTD2, CSF2RB, KCNJ16, CEP15, SLC25A37, CYP4B1, DNAJC12, HEY1, PCNA, PDGFA, KLK10, ICAM2, HLA-DOB,
ERAP2, THBS1, MAN1C1, TRIM14, SLC6A14, DEFA4, KRT5, CD48, PDZK1IP1, PRSS21, JPT1, ALDH7A1, FZD1, NXN, RGCC, CDK14, CREBL2, CPA3, KIF20A, ASH2L, DEGS1, MSMB, CLEC7A, CRLF3, TNFRSF17,
TAPBP, TFF3, BIRC3, PBX1, ITPR3, FERMT1, CD52, LTB, KRT7, TRIM38, FCN1, MCAM, CDC25A, NRN1, LAMP3, FGFR1, L1CAM, NPL, PSAP, RGS10, SNHG32, PSMB8, TXNDC9, ADM, PRG2,
LBH, SPCS3, CAV1, CHST15, APOD, EVI2A, FZD7, SLC27A2, CLCN3, CTSK, RIPK4, FABP4, NPR3, DKK1, JAG1, BIRC2, CD96, EAF2, H2BC5, GREM1, UTP14A, SPINT2, TBC1D4, PKP1, LMNB1,
TSPAN1, ACP5, TENT5C, SFN, GYPC, GMDS, MS4A1, ATG3, SIRT5, CCNB2, CUTA, WNT5A, FCGR3B, CST7, TAP1, FASN, MAST4, GUCY2C, DERA, H2BC12, KRT6A, SMYD2, SERPINB9, SLC35A5, MTARC1,
RFNG, SLC6A8, LCN2, GZMK, PTPRCAP, ACE2, ADGRG6, PLPBP, CD2, DDIT4, CD27, ALOX5, NTRK2, HLA-DQB2, HAMP, CRELD2, SAMD4A, AHSP, MEF2C, ASPN, OLFM4, CD83, FMO1, CBX7, CYBA

Link: https://ncbi.nlm.nih.gov/gene/79906
